# dexibuprofen

Organism: Homo sapiens
Source: DSigDB
Evidence: expression signature from Connectivity Map microarrays

Down in PC3 cells (218):
SLC16A3 RRM1 MBTPS2 GANAB NBPF14 MCM4 NOSIP ARFRP1 GAPDH SNAP23 SMARCA4 ANAPC5 RFC5 CSNK2A1 CYB5B PLAU PFN1 MIR4691 XPO7 MAT2A CUL4B TMCO1 UQCRC2 SNORD14C ACLY
GDI2 SRGN CARHSP1 NBPF15 FCF1 TFDP1 SUMO2 SZRD1 EIF4A1 BHLHE40 PRMT1 POLR2J2 NBPF11 CD59 POLR2J3 FH LAMP1 PICALM RANGAP1 DAZAP2 NBPF7P AGA PWARSN FKBP1A XPNPEP1
CXCL8 CLDN4 AP3B1 UBE2N DDX3X NDUFA13 DNAJB6 SENP2 MFN2 ARF1 SNURF CMAS METTL13 TBCB HSPA8 GNS RRP9 TXN2 CCN1 PMVK PFDN5 SPTLC1 PGD TIMM23 SLC25A11
GULP1 SRSF1 ERG28 CLIC4 LSM7 PRP4K PXN KPNA1 OTUB1 NDUFS8 GLRX ENO1 TAF9B CLPTM1 NOTCH2 NBPF10 IMP3 MTMR1 ILF3 PQBP1 CAPN7 RFC3 SELENOT NBPF8 RAC2
RPS6 NADK PSEN1 NEDD8 PSAP TSPAN4 STIP1 SNORA67 UPK3BL1 TAGLN2 TAF12 YIPF5 NBPF9 NEK2 MRPS12 DCTN1 BUB1 TMEM135 ATP6V1A AIP TNFRSF10B EIF2S3 PPIE CAT UROD
EXOC5 SF3B5 EXOSC2 UBE2G2 LSM4 SNX2 CHURC1-FNTB RABAC1 MIR3620 NBPF12 MAPK1 TIMM23B TUBB3 DDOST ACTB YWHAZ SMARCA2 POLR1C FTSJ1 TSPAN3 PTK2 DHRS2 AK2 OAZ2 POLR2J
TRAPPC2L VDAC3 H3-3A HNRNPC PHB1 FNTB LINC00273 COPE RRN3P1 MAP3K7 COPA SNORD10 CCNE2 OAZ1 HADHA SNRPN POLR3K BIRC5 RNF141 PRPF31 KRIT1 TMEM230 GADD45B SCAMP1 B2M
ANP32A H3-3B RPL11 POLR2J4 MIR4738 CALU SLC29A1 TSPAN1 SNORA48 MED6 TMED2 DNASE2 APLP2 POLR2E SNORD107 COMMD4 NXT2 TPM1 EMP3 GAMT SEL1L GLE1 ID1 CRIP2 SHMT2
NAPA RBM4B H2BC12L F2RL1 MPDU1 PSMC3 MET PEBP1 NDUFS7 PALM2AKAP2 HSP90AB1 PRPF4 PRKDC TRMT2B DDA1 FARSA SNORD14D GATD3

Up in PC3 cells (11):
H3-3A EBP NPEPPS TCF3 RPS11 RPL37A EEF1D RPLP2 RPL38 RPL14 APLP2
